ESR2
Homo sapiens, Harmonizome dataset CM4AI KOLF21J CRISPRi Gene Perturbation Atlas

estrogen receptor 2 (ER beta). This gene encodes a member of the family of estrogen receptors and superfamily of nuclear receptor transcription factors. The gene product contains an N-terminal DNA binding domain and C-terminal ligand binding domain and is localized to the nucleus, cytoplasm, and mitochondria. Upon binding to 17beta-estradiol or related ligands, the encoded protein forms homo- or hetero-dimers that interact with specific DNA sequences to activate transcription. Some isoforms dominantly inhibit the activity of other estrogen receptor family members. Several alternatively spliced transcript variants of this gene have been described, but the full-length nature of some of these variants has not been fully characterized. [provided by RefSeq, Jul 2008] (NCBI Entrez Gene Database, 2100)

Set type: gene perturbation
Association: gene-gene perturbation associations by differential expression of gene A following perturbation of gene B
Measurement: gene expression by RNA-seq

Increased expression (154):
SPINK13, SPINK4, IGFL2, ZNF503, PCDHA8, CDX2, OAS2, PRB4, C4orf17, CLDN9, CLDN2, IRF5, PSAPL1, IL4, TPTE, TBX4, PGAM4, PDYN, MAGED4, CD69, C1orf146, SIX2, ADAMTSL5, BRS3, ZNF232,
PLXNB3, SSTR5, SNX5, OR6M1, UCP3, FFAR4, LRRC52, INSM2, C1QTNF8, SLC12A3, MACO1, TMEM271, CCDC187, H4C9, GARIN6, MEIOSIN, CFAP276, DEFB131A, H2AC19, H3C3, REELD1, ANKRD42-DT, DRC5, SPMIP10, FAM90A12,
RAX2, TCERG1L, ARMS2, CCR4, CLDN24, UTS2, LRTM3, CNTRL, ASIC5, ROPN1, SOAT2, ZG16B, MS4A5, GATA1, C15orf62, SPATA25, OR9G4, COXFA4L3, MUC15, EBLN1, CST4, CST5, CABP5, POU3F2, NR2E1,
KCNJ15, GFRAL, MAPK11, FOXP3, AQP6, TLE7, TEKT1, AGXT2, NUPR1, FOXE3, PCDHGA2, PCDHGA4, MAB21L1, NPBWR1, CD5L, KAZALD1, FAM117A, TMPRSS13, TGM5, PSD2, OR9K2, OR4E2, LMOD3, OR5AS1, DEFB135,
KLHDC1, KCNA1, NWD2, SMPD3, C22orf31, TDO2, GHRH, HELZ2, PRSS37, SI, BANF2, B4GALNT2, TGM1, NLRP9, MRPL10, ZIM3, ACSM1, KCNJ8, BAIAP3, METTL27, UBALD2, GMDS, ATP5MGL, TRIP11, NMRAL1,
ZNF525, BATF3, BCL9, HYPK, ZNF827, TNFAIP8, PTPN22, SLC28A2, KLHL25, PHYHIPL, PDGFD, SMIM17, GSG1, TNKS2, SMG7, DDIT4, KCNIP4, CNOT10, SHANK1, FZD4, NTAQ1, DMD, EPS8, C22orf39, POMGNT1,
OTUD3, KLK6, SNTG2, SDAD1

Decreased expression (68):
- C8orf90 (chromosome 8 open reading frame 90)
- NEU4 (neuraminidase 4)
- GATA2 (GATA binding protein 2)
- PTGFR (prostaglandin F receptor)
- TRPV6 (transient receptor potential cation channel subfamily V member 6)
- CEP97 (centrosomal protein 97)
- REM2 (RRAD and GEM like GTPase 2)
- SLC22A7 (solute carrier family 22 member 7)
- RFPL2 (ret finger protein like 2)
- SPINT4 (serine peptidase inhibitor, Kunitz type 4)
- SLC25A45 (solute carrier family 25 member 45)
- TNNI1 (troponin I1, slow skeletal type)
- IL1R1 (interleukin 1 receptor type 1)
- PLB1 (phospholipase B1)
- NPIPB9 (nuclear pore complex interacting protein family member B9)
- ACTL10 (actin like 10)
- ZDBF2 (zinc finger DBF-type containing 2)
- BTN3A1 (butyrophilin subfamily 3 member A1)
- SCG2 (secretogranin II)
- ADRB2 (adrenoceptor beta 2)
- PCDHB6 (protocadherin beta 6)
- VWC2L (von Willebrand factor C domain containing 2 like)
- PPP1R27 (protein phosphatase 1 regulatory subunit 27)
- TP63 (tumor protein p63)
- EPHA10 (EPH receptor A10)
- ITGA8 (integrin subunit alpha 8)
- P2RX3 (purinergic receptor P2X 3)
- PCDH12 (protocadherin 12)
- KLK12 (kallikrein related peptidase 12)
- NIM1K (NIM1 serine/threonine protein kinase)
- EDN3 (endothelin 3)
- GPRC5D (G protein-coupled receptor class C group 5 member D)
- MPRIP (myosin phosphatase Rho interacting protein)
- NUTM2G (NUT family member 2G)
- C2CD4D (C2 calcium dependent domain containing 4D)
- IAPP (islet amyloid polypeptide)
- HAX1 (HCLS1 associated protein X-1)
- PML (PML nuclear body scaffold)
- SLC48A1 (solute carrier family 48 member 1)
- SRPK2 (SRSF protein kinase 2)
- RARG (retinoic acid receptor gamma)
- MARCHF11 (membrane associated ring-CH-type finger 11)
- PJA1 (praja ring finger ubiquitin ligase 1)
- TOGARAM2 (TOG array regulator of axonemal microtubules 2)
- RPP40 (ribonuclease P/MRP subunit p40)
- ADCK2 (aarF domain containing kinase 2)
- ARPP19 (cAMP regulated phosphoprotein 19)
- NAF1 (nuclear assembly factor 1 ribonucleoprotein)
- DPY19L1 (dpy-19 like C-mannosyltransferase 1)
- ZNF219 (zinc finger protein 219)
- DOHH (deoxyhypusine hydroxylase)
- DAGLA (diacylglycerol lipase alpha)
- MED26 (mediator complex subunit 26)
- DPF3 (double PHD fingers 3)
- P2RY2 (purinergic receptor P2Y2)
- BTBD19 (BTB domain containing 19)
- USP6 (ubiquitin specific peptidase 6)
- CCM2L (CCM2 like scaffold protein)
- ANKS1A (ankyrin repeat and sterile alpha motif domain containing 1A)
- STAP2 (signal transducing adaptor family member 2)
- ALPK3 (alpha kinase 3)
- CELA2B (chymotrypsin like elastase 2B)
- P2RY1 (purinergic receptor P2Y1)
- MED9 (mediator complex subunit 9)
- CREBBP (CREB binding lysine acetyltransferase)
- EIF2B1 (eukaryotic translation initiation factor 2B subunit alpha)
- SPTSSB (serine palmitoyltransferase small subunit B)
- BAX (BCL2 associated X, apoptosis regulator)
